Organism: Homo sapiens
Source: Harmonizome dataset CMAP Signatures of Differentially Expressed Genes for Small Molecules
Set type: small molecule perturbation
Association: gene-small molecule associations by differential expression of gene following small molecule perturbation
Measurement: gene expression by microarray

Increased expression (100):
- ACP3 (acid phosphatase 3)
- ADGB (androglobin)
- ADRA1A (adrenoceptor alpha 1A)
- ALDH2 (aldehyde dehydrogenase 2 family member)
- ALDOB (aldolase, fructose-bisphosphate B)
- ANG (angiogenin)
- ARVCF (ARVCF delta catenin family member)
- ATN1 (atrophin 1)
- ATXN2L (ataxin 2 like)
- BAIAP3 (BAI1 associated protein 3)
- BIRC3 (baculoviral IAP repeat containing 3)
- BLTP3B (bridge-like lipid transfer protein family member 3B)
- CACNB1 (calcium voltage-gated channel auxiliary subunit beta 1)
- CCDC181 (coiled-coil domain containing 181)
- CCNG2 (cyclin G2)
- CD52 (CD52 molecule)
- CD58 (CD58 molecule)
- CDK13 (cyclin dependent kinase 13)
- CDKN2A (cyclin dependent kinase inhibitor 2A)
- CHI3L1 (chitinase 3 like 1)
- CLCN6 (Cl-/H+ antiporter 6)
- COL5A2 (collagen type V alpha 2 chain)
- CPQ (carboxypeptidase Q)
- CRISP2 (cysteine rich secretory protein 2)
- CTIF (cap binding complex dependent translation initiation factor)
- CTSE (cathepsin E)
- CYP4F8 (cytochrome P450 family 4 subfamily F member 8)
- DAO (D-amino acid oxidase)
- DIAPH2-AS1 (DIAPH2 antisense RNA 1)
- DMP1 (dentin matrix acidic phosphoprotein 1)
- DTX2 (deltex E3 ubiquitin ligase 2)
- DUSP6 (dual specificity phosphatase 6)
- EGR1 (early growth response 1)
- ELAVL2 (ELAV like RNA binding protein 2)
- ELL2 (elongation factor for RNA polymerase II 2)
- EPHB2 (EPH receptor B2)
- FCAR (Fc alpha receptor)
- FLOT1 (flotillin 1)
- FSCN3 (fascin actin-bundling protein 3)
- GAB1 (GRB2 associated binding protein 1)
- GDPD2 (glycerophosphodiester phosphodiesterase domain containing 2)
- GPR183 (G protein-coupled receptor 183)
- HDAC5 (histone deacetylase 5)
- HNF1B (HNF1 homeobox B)
- HOXA10 (homeobox A10)
- HSD3B1 (hydroxy-delta-5-steroid dehydrogenase, 3 beta- and steroid delta-isomerase 1)
- ICA1 (islet cell autoantigen 1)
- INSIG1 (insulin induced gene 1)
- IRS2 (insulin receptor substrate 2)
- KCNN1 (potassium calcium-activated channel subfamily N member 1)
- LAPTM5 (lysosomal protein transmembrane 5)
- LOC399491
- LPIN1 (lipin 1)
- LRCH4 (leucine rich repeats and calponin homology domain containing 4)
- LSS (lanosterol synthase)
- MALL (mal, T cell differentiation protein like)
- MAPK14 (mitogen-activated protein kinase 14)
- MEF2D (myocyte enhancer factor 2D)
- MEFV (MEFV innate immunity regulator, pyrin)
- MID1 (midline 1)
- MOB3B (MOB kinase activator 3B)
- MOBP (myelin associated oligodendrocyte basic protein)
- MTHFR (methylenetetrahydrofolate reductase)
- MXD4 (MAX dimerization protein 4)
- MYL4 (myosin light chain 4)
- NF2 (NF2, moesin-ezrin-radixin like (MERLIN) tumor suppressor)
- NPTXR (neuronal pentraxin receptor)
- NR6A1 (nuclear receptor subfamily 6 group A member 1)
- NRP1 (neuropilin 1)
- OPCML (opioid binding protein/cell adhesion molecule like)
- PALM (paralemmin)
- PLAG1 (PLAG1 zinc finger)
- PLK3 (polo like kinase 3)
- PML (PML nuclear body scaffold)
- RAB2A (RAB2A, member RAS oncogene family)
- SATB2 (SATB homeobox 2)
- SEMA6A (semaphorin 6A)
- SERPINB13 (serpin family B member 13)
- SIX3 (SIX homeobox 3)
- SLC17A7 (solute carrier family 17 member 7)
- SLC25A30 (solute carrier family 25 member 30)
- SLC2A3 (solute carrier family 2 member 3)
- SLC34A2 (solute carrier family 34 member 2)
- SLC48A1 (solute carrier family 48 member 1)
- SLC6A16 (solute carrier family 6 member 16)
- SLCO4C1 (solute carrier organic anion transporter family member 4C1)
- SNCA (synuclein alpha)
- SPINK1 (serine peptidase inhibitor Kazal type 1)
- STS (steroid sulfatase)
- SUGP1 (SURP and G-patch domain containing 1)
- SULT4A1 (sulfotransferase family 4A member 1)
- TEX14 (testis expressed 14, intercellular bridge forming factor)
- TFEB (transcription factor EB)
- THRB (thyroid hormone receptor beta)
- TIMP3 (TIMP metallopeptidase inhibitor 3)
- TNC (tenascin C)
- TSC22D4 (TSC22 domain family member 4)
- WHRN (whirlin)
- ZIC3 (Zic family zinc finger 3)
- ZNF415 (zinc finger protein 415)

Decreased expression (98):
H1-4 DCAF13 STAG3L4 GATA4 SUV39H2 PTPN14 CEL PTCD2 MAGEH1 TADA2A GNG13 SMG1 ZNF747 GUSBP3 VWA1 GDAP1 NFKBIL1 ERN2 S100A9 RTL10 DNAJA4 CD82 URM1 SPIN1 FAAP24
EN2 SAMD9 SLC47A1 ZNF675 TIPRL TGFBRAP1 PARP12 TMEM209 ITGA3 ACTL8 BMP15 SMAD5 B3GNT4 CA5BP1 ELP6 FAAP100 RAB30 NAA15 MFAP2 TRAPPC14 PDLIM2 GPC4 DNMT3A H2AC15 MED15
CCDC15 GABPA TESC TSGA10 UPK2 TDRD1 RSRC1 KCNS1 USP27X TIMM50 SLC27A6 GPR19 PCDHGB5 TRAIP ALS2CL GAMT AP1AR HOXC5 PDPR ZCWPW1 FAM169A RNF122 PRR14L C19orf73 XAB2
PUM3 PRKAB2 URB2 NPFFR1 SPACA9 PLEKHA6 RPL13P5 H2AC14 CNNM4 SLC44A1 HTR1E SCRN3 FSTL3 SLC9A2 UBE2W LRRC49 TRIM25 IFI6 HIVEP3 CD3D MMP3 IL22 LAX1

Gene set: fluvoxamine-4114
